# Rna-Seq Lmnb1 Olfactory Lineages GSE80044 1

Organism: Mus musculus
Source: Enrichr library RNAseq Automatic GEO Signatures Mouse
Set type: genes differentially expressed between conditions of a GEO RNA-seq study

Up-regulated or higher (250):
1110002E22Rik, 2310057J18Rik, 2610042L04Rik, 5430402E10Rik, 9930111J21Rik1, Abcb11, Acer2, Acot7, Adamts10, Aif1l, AK157302, Ankrd13d, Anxa8, Aox1, Apol9a, Arsb, Atp13a4, Rad54l, BC026585, Bloc1s2-ps, C1qtnf9, Calml3, Caln1, Card14, Ccdc178,
Ccna2, Ccnb1, Ccnb2, Cd226, Cdc20, Cdca2, Cdca3, Cdca8, Cdh16, Cdk2ap1rt, Cenpf, Cip2a, Cks2, Clspn, Clvs1, Cmah, Copz2, Crabp2, Ctla2a, Cyp3a13, Cyyr1, Dhx58, Diaph3, Dlx4, Eif2ak2,
Ercc6l, F5, Fbln7, Fgfr4, Fmo3, Gbp2, Gbp2b, Gbp3, Gbp5, Gbp7, Gbp8, Gdpd3, Gm10167, Gm10359, Gm12671, Gm13237, Gm14226, Gm14296, Gm14387, Gm14744, Gm15371, Gm15710, Gm15725, Gm16199, Gm16487,
Gm18529, Gm20422, Gm28043, Gm2810, Gm29094, Gm29288, Gm3411, Gm3453, Gm3650, Gm43302, Gm44973, Gm45140, Gm5458, Gm5528, Gm5828, Gm5869, Gm5878, Gm7367, Gm7666, Gm8050, Gm8226, Gm8279, Gm8356, Gm8420, Gm8502,
Gm9207, Gm9252, Gm9881, Gm9892, Gm9978, Gtse1, Gucy2f, Gvin2, H2-K1, H2-Q4, H2-Q6, H2-Q7, Hmcn1, Hmgb2, Hmgn2-ps, Hoxb3, Hsd17b6, Ifi204, Ifi27, Ifi27l2a, Ifi44, Ifit3, Ifitm3, Igfn1, Iigp1,
Ikzf3, Il11ra3, Il17re, Iqgap3, Irf7, Irgm2, Irx2, Kif2c, Kit, Klk1, Klrb1b, Krt15, Lcn11, Lrp1b, Ly6d, Lypd6b, Mad2l1, Mcm3, Mcm5, Mcm6, Me3, Mettl21e, Mgam, Mgst2, Msx1,
Muc5ac, Mup4, Mup5, Mx1, Mybl1, Mybl2, Myo3a, Myzap, Ncaph, Neil3, Nim1k, Npcd, Nudt11, Oas1a, Oas1b, Oas1g, Obp1a, Obp1b, Or11h7, Or6c63-ps1, Or7h8, Or8b41, Or9g3, P2ry10, Pakap,
Papolb, Pard6g, Parp10, Parpbp, Pbk, Pgk1-rs7, Phf11d, Plac9, Plek2, Plk1, Ppp1r26, Prdm11, Psmb8, Psmb9, Rab9b, Rag1, Rdh12, Sag, RP24-560O24.2, Rpl10-ps3, Rpl27a-ps2, Rpl7a-ps3, Rps2, Rps23rg1, Rps6-ps4,
Rps7, Rtp4, Ryr2, Sapcd2, Scgb1b27, Scgb2b27, Sdr16c5, Serinc4, Serpina3l-ps, Serpinb1b, Shcbp1, Ska3, Slc22a1, Slc22a29, Slc49a3, Slfn8, Slfn9, Sms-ps, Sp110, Stat1, Stk33, Synpo2, Tac1, Tap1, Tcaf3,
Tgtp2, Tmem71, Tns4, Tomt, Top2a, Tpcn2, Tph1, Tpk1, Trim71, Uba7, Ube2c, Ube2t, Upk3bl, Usp18, Veph1, Vit, Vmn2r2, Vmn2r24, Xlr3b, Zfp185, Zfp202, Zfp457, Zfp874a, Zfp992, Zic1

Down-regulated or lower (249):
5031439G07Rik, Abca5, Acss1, Adam22, Adam23, Agtpbp1, AL645739.1, Apba1, Apod, Armh4, B3gat2, Bbs7, Bicdl2, Bpifb3, Bpifb4, Brdt, Bsn, Btbd8, C030048H21Rik, C130074G19Rik, Ca2, Cacna1b, Cadps, Camk2d, Camkk2,
Cbx4, Cdh23, Cdhr1, Cfap184, Cfap69, Chgb, Clgn, Cmip, Cntn4, Coro2a, Cry1, Cxcl2, Cyp2j12, D130043K22Rik, Dcdc2a, Ddo, Dio2, Dlg2, Dnah11, Dusp8, Dyrk4, Edil3, Elapor2, Elavl3, Eml5,
Enkur, Epha7, Fabp7, Fam171b, Fam184a, Fam217a, Fam81a, Fam81b, Fgf12, Fhad1, Flrt1, Fmn2, Fsd1l, Fstl5, FUT10, Rufy3, Gadl1, Galnt17, Gdap1, Gfy, Gm10257, Gm10356, Gm12291, Gm12345, Gm12854,
GM28048, Gm28661, Gm29609, Gm4735, Gm5537, Gm7335, Gnal, Gnb1, Gpat3, Gpr158, Gramd1c, Gucy1b2, Hacd2, Hdac9, Hmgb1-ps2, Hrk, Il4i1, Kcnb1, Kif1a, Kif27, Kif3b, Kif5a, Kifap3, L1cam, Lamb1,
Lrguk, Lrrc3b, Lrrc8c, Lrrn1, Manea, Map3k19, Mapk10, Mapk15, Mmp16, Mycbp, Myo5a, Nacad, Nap1l5, Napb, Napepld, Ncam2, Nek10, Nsun7, Olfm1, OLFR43, Or10ac1, Or10am5, Or10h5, Or10k2, Or10v5,
Or11g25, Or11m3, Or11n2, Or12e1, Or12e7, Or12j5, Or14j10, Or2ag1, Or2b6, Or2g25, Or2w1, Or2w2, Or2y3, Or4a27, Or4a69, Or4a74, Or4a76, Or4c121, Or4c127, Or4c3, Or4c35, Or4d10c, Or4d5, Or4k15, Or4k15c,
Or4k36, Or4k47, Or4k51, Or4p7, Or4z4, Or5an11, Or5aq1, Or5h23, Or5o1, Or6b9, Or6c200-ps1, Or6c212, Or6c33, Or6y1, Or6z1, Or6z6, Or7g18, Otud3, Pacs2, Pak3, Pak5, Pakap, Pcdh9, Pcdha3, Pcdha4,
Pcdhb1, Pcdhga4, Pde1b, Pde1c, Pde4a, Pde7b, Phka1, Phtf2, Pik3cd, Plaat1, Plxna3, Plxna4, Pou6f1, Ppp2r2c, Ptchd1, Pygo1, Rab39b, Rab6b, Rasgrp4, Reep1, Ric8b, Rims3, Rassf4, Rnf150, Rnf185,
Rps27a-ps2, Rufy2, Scg3, Scn3b, Scn8a, Scn9a, Spp1, Slc17a6, Slc1a2, Slc24a2, Slc24a4, Slc43a2, Slc4a4, Slc4a8, Snap25, Snca, Snph, Spef2, Srcin1, Srgap1, Rp2, Stoml3, Stxbp5l, Sv2c, Svip,
Syngap1, Syngr1, Syt1, Syt16, Syt4, Syt7, Sytl2, Tada2b, Tars3, Tenm2, Tmed8, Tmem117, Tmem181a, Tmod2, Trpm5, Ttc9, Ttll6, Ttll7, Unc13c, Vwa3a, Wdr17, Ypel4, Zfp40, Zfp968

Study: GSE80044
